Organism: Homo sapiens
Source: Harmonizome dataset CMAP Signatures of Differentially Expressed Genes for Small Molecules
Set type: small molecule perturbation
Association: gene-small molecule associations by differential expression of gene following small molecule perturbation
Measurement: gene expression by microarray

Increased expression (99):
- PICALM (phosphatidylinositol binding clathrin assembly protein)
- MEGF6 (multiple EGF like domains 6)
- MCL1 (MCL1 apoptosis regulator, BCL2 family member)
- NEU2 (neuraminidase 2)
- TRIP11 (thyroid hormone receptor interactor 11)
- LIMS2 (LIM zinc finger domain containing 2)
- YWHAZ (tyrosine 3-monooxygenase/tryptophan 5-monooxygenase activation protein zeta)
- TMPRSS2 (transmembrane serine protease 2)
- FH (fumarate hydratase)
- DBN1 (drebrin 1)
- HERC4 (HECT and RLD domain containing E3 ubiquitin protein ligase 4)
- FRMD4B (FERM domain containing 4B)
- DCBLD2 (discoidin, CUB and LCCL domain containing 2)
- TBL2 (transducin beta like 2)
- SPAG6 (sperm associated antigen 6)
- ACTN2 (actinin alpha 2)
- CSNK1A1 (casein kinase 1 alpha 1)
- CYB5R2 (cytochrome b5 reductase 2)
- FUT6 (fucosyltransferase 6)
- TMPRSS15 (transmembrane serine protease 15)
- KRT83 (keratin 83)
- PDLIM3 (PDZ and LIM domain 3)
- RAD51 (RAD51 recombinase)
- STOM (stomatin)
- ABCA7 (ATP binding cassette subfamily A member 7)
- PDE6B (phosphodiesterase 6B)
- DPP4 (dipeptidyl peptidase 4)
- PIGN (phosphatidylinositol glycan anchor biosynthesis class N)
- BLVRA (biliverdin reductase A)
- PARD6B (par-6 family cell polarity regulator beta)
- HOXC5 (homeobox C5)
- TRDMT1 (tRNA aspartic acid methyltransferase 1)
- THBS3 (thrombospondin 3)
- RRN3P1 (RRN3 pseudogene 1)
- CDK17 (cyclin dependent kinase 17)
- ARFGEF1 (ARF guanine nucleotide exchange factor 1)
- GULP1 (GULP PTB domain containing engulfment adaptor 1)
- NOTCH2 (notch receptor 2)
- GJB3 (gap junction protein beta 3)
- MAP3K2 (mitogen-activated protein kinase kinase kinase 2)
- BTRC (beta-transducin repeat containing E3 ubiquitin protein ligase)
- HSPA12A (heat shock protein family A (Hsp70) member 12A)
- SMAD5 (SMAD family member 5)
- PXN (paxillin)
- RPGR (retinitis pigmentosa GTPase regulator)
- FCMR (Fc mu receptor)
- CALM1 (calmodulin 1)
- LPL (lipoprotein lipase)
- ZC3H13 (zinc finger CCCH-type containing 13)
- HMGN5 (high mobility group nucleosome binding domain 5)
- RNF146 (ring finger protein 146)
- PSD3 (pleckstrin and Sec7 domain containing 3)
- ANGPTL2 (angiopoietin like 2)
- SMARCD3 (SWI/SNF related BAF chromatin remodeling complex subunit D3)
- MDM2 (MDM2 proto-oncogene)
- SGPP1 (sphingosine-1-phosphate phosphatase 1)
- ITGA10 (integrin subunit alpha 10)
- LIN7A (lin-7 cell polarity scaffold A)
- CSTF2T (cleavage stimulation factor subunit 2 tau variant)
- NXT2 (nuclear transport factor 2 like export factor 2)
- FBXL7 (F-box and leucine rich repeat protein 7)
- MAPK11 (mitogen-activated protein kinase 11)
- RARG (retinoic acid receptor gamma)
- PRDM14 (PR/SET domain 14)
- RABEP1 (rabaptin, RAB GTPase binding effector protein 1)
- NFKBIB (NFKB inhibitor beta)
- AGAP2 (ArfGAP with GTPase domain, ankyrin repeat and PH domain 2)
- CD79A (CD79a molecule)
- ESR1 (estrogen receptor 1)
- CEP250 (centrosomal protein 250)
- MAP4K2 (mitogen-activated protein kinase kinase kinase kinase 2)
- CSNK1G1 (casein kinase 1 gamma 1)
- TFDP1 (transcription factor Dp-1)
- SLC2A11 (solute carrier family 2 member 11)
- EXOC5 (exocyst complex component 5)
- CHD1L (chromodomain helicase DNA binding protein 1 like)
- NF1 (neurofibromin 1)
- KLF4 (KLF transcription factor 4)
- SSBP2 (single stranded DNA binding protein 2)
- CTNNA1 (catenin alpha 1)
- TPMT (thiopurine S-methyltransferase)
- TOX4 (TOX high mobility group box family member 4)
- FAS (Fas cell surface death receptor)
- MTM1 (myotubularin 1)
- CSF1R (colony stimulating factor 1 receptor)
- C1orf56 (chromosome 1 open reading frame 56)
- GTF2I (general transcription factor IIi)
- FEZ1 (fasciculation and elongation protein zeta 1)
- PTCH2 (patched 2)
- TRIB2 (tribbles pseudokinase 2)
- ADGB (androglobin)
- SQLE (squalene epoxidase)
- XRCC6 (X-ray repair cross complementing 6)
- TAF9B (TATA-box binding protein associated factor 9b)
- ZNF516 (zinc finger protein 516)
- C8ORF60
- SNCA (synuclein alpha)
- AGO4 (argonaute RISC component 4)
- CSTA (cystatin A)

Decreased expression (95):
SLC68A1, TSPAN5, GPC3, SLIT2, FAAP24, LYPLA2P1, FAM186A, KCTD17, CIAO3, WDR25, FILIP1L, ZNF35, LIN7B, CUEDC1, RPL23AP32, PILRB, ONECUT2, PTPRE, KLK5, OPA3, NRTN, FOSL1, KYAT1, GINS4, BICRA,
TH, GADD45G, TTBK2, S100A2, RAB3A, IPO13, POLH, PIM2, WDR19, KIF13A, CORO2A, HIVEP3, PGPEP1, PANK4, RNF39, IRF1, IRF2BP1, MAP1S, CDK20, EDAR, MITF, HP1BP3, CEP170B, UGGT2, ZNF37BP,
PTPRCAP, MAP7D1, ALPK1, TRPM4, SPTLC3, SDC3, CDC42EP1, ZNF205, APOLD1, DSCAM, SPINK5, UBXN6, P3H1, C1orf159, FGD6, IFI6, FLCN, SALL2, PIGQ, ERN2, MC1R, SIRAL2, SEZ6L2, RGP1, NUDT18,
ZNF696, CENPO, CLSPN, AMPD2, IFT56, FBXL2, FA2H, MAB21L4, B3GALT4, MUC3B, FAM120C, ZC3H12A, HERC6, TSSC4, ZNF652, SAYSD1, FLJ22184, ITGA3, PAIP2B, TPCN1

Gene list: minoxidil-4800
